# BRD-K87737963_CYT387_HS578T_24_h_1.11_um

Organism: Homo sapiens
Source: Harmonizome dataset LINCS L1000 CMAP Signatures of Differentially Expressed Genes for Small Molecules
Set type: small molecule perturbation
Association: gene-small molecule associations by differential expression of gene following small molecule perturbation
Measurement: gene expression by L1000 assay

Increased expression (44):
ABCC3, ADD3, AKR1B1, ANGPT1, BST2, CAMK2N1, CD164, CHST15, CLDN10, CYB561, EFNB2, EVI2A, FLRT2, FLT1, GATA3, HOPX, ID1, LIMCH1, LPAR1, LPAR6, LPIN1, NRP1, OLFML2A, PBX1, PEG10,
PEX11A, PNMA2, PPP1R3C, PTGER4, PTPRM, SDC1, SESN1, SLIT3, SMAD3, SPATA20, SST, TBX3, THY1, TTC3, UCHL1, VNN1, YWHAZ, ZNF395, ZNF91

Decreased expression (42):
ADRB2, AEBP1, ALDH1A1, APOD, ATP1B1, BEX1, CCL2, CCNE2, CENPU, CHN2, CLDN3, COBL, COCH, CTPS1, FABP5, GADD45B, HMGB2, HSD17B6, IER3, IGF1R, IL6, MAP7, MMP7, NKX3-1, PCNA,
PDLIM3, PDLIM5, POLE2, RCAN1, SCGB1D2, SCGB2A1, SCGB2A2, SERPING1, SFRP1, SLC24A3, SLC25A13, SLC27A2, SPP1, STEAP1, TAP1, TF, USP6NL
